CPC006 NCIH1694 6H-ct-200783-10.0
Homo sapiens, Enrichr library LINCS L1000 Chem Pert

Set type: genes differentially expressed after treatment with a drug or compound
Resource: https://clue.io/

Up-regulated or higher (112):
- AAK1 (AP2 associated kinase 1)
- AASS (aminoadipate-semialdehyde synthase)
- ABI2 (abl interactor 2)
- ABR (ABR activator of RhoGEF and GTPase)
- ACSL5 (acyl-CoA synthetase long chain family member 5)
- ADAMTS7 (ADAM metallopeptidase with thrombospondin type 1 motif 7)
- ADH5 (alcohol dehydrogenase 5 (class III), chi polypeptide)
- AMDHD2 (amidohydrolase domain containing 2)
- APEX1 (apurinic/apyrimidinic endodeoxyribonuclease 1)
- APOE (apolipoprotein E)
- APOOL (apolipoprotein O like)
- ARL6IP1 (ARL6 interacting reticulophagy regulator 1)
- ASPH (aspartate beta-hydroxylase)
- BAHCC1 (BAH domain and coiled-coil containing 1)
- BRD3OS (BRD3 opposite strand)
- C5 (complement C5)
- CALU (calumenin)
- CCNL2 (cyclin L2)
- CD44 (CD44 molecule (IN blood group))
- CDC40 (cell division cycle 40)
- CDC45 (cell division cycle 45)
- CDH3 (cadherin 3)
- CLCNKB (chloride voltage-gated channel Kb)
- DICER1 (dicer 1, ribonuclease III)
- DNTTIP2 (deoxynucleotidyltransferase terminal interacting protein 2)
- DUSP6 (dual specificity phosphatase 6)
- EIF4B (eukaryotic translation initiation factor 4B)
- FERMT2 (FERM domain containing kindlin 2)
- FGF14 (fibroblast growth factor 14)
- FOXC2 (forkhead box C2)
- GAPDH (glyceraldehyde-3-phosphate dehydrogenase)
- GCLC (glutamate-cysteine ligase catalytic subunit)
- GNL2 (G protein nucleolar 2)
- GPR65 (G protein-coupled receptor 65)
- HSP90B1 (heat shock protein 90 beta family member 1)
- HSPH1 (heat shock protein family H (Hsp110) member 1)
- IDS (iduronate 2-sulfatase)
- IGHM (immunoglobulin heavy constant mu)
- IL16 (interleukin 16)
- IL17RC (interleukin 17 receptor C)
- IL27RA (interleukin 27 receptor subunit alpha)
- INVS (inversin)
- ITGA2B (integrin subunit alpha 2b)
- ITGB2 (integrin subunit beta 2)
- JPT2 (Jupiter microtubule associated homolog 2)
- KCND3 (potassium voltage-gated channel subfamily D member 3)
- KCNH4 (potassium voltage-gated channel subfamily H member 4)
- KDM4C (lysine demethylase 4C)
- LILRB3 (leukocyte immunoglobulin like receptor B3)
- LINC00312 (long independently transcribed non-coding RNA 312)
- LONP2 (lon peptidase 2, peroxisomal)
- LSM14A (LSM14A mRNA processing body assembly factor)
- MAP2K5 (mitogen-activated protein kinase kinase 5)
- MARS1 (methionyl-tRNA synthetase 1)
- MELK (maternal embryonic leucine zipper kinase)
- MNAT1 (MNAT1 component of CDK activating kinase)
- MTHFD2 (methylenetetrahydrofolate dehydrogenase (NADP+ dependent) 2, methenyltetrahydrofolate cyclohydrolase)
- NEU2 (neuraminidase 2)
- NFIB (nuclear factor I B)
- NPRL3 (NPR3 like, GATOR1 complex subunit)
- NR0B1 (nuclear receptor subfamily 0 group B member 1)
- NR0B2 (nuclear receptor subfamily 0 group B member 2)
- NR2E3 (nuclear receptor subfamily 2 group E member 3)
- NR4A3 (nuclear receptor subfamily 4 group A member 3)
- NRIP3 (nuclear receptor interacting protein 3)
- PLCB3 (phospholipase C beta 3)
- PLSCR2 (phospholipid scramblase 2)
- PLSCR4 (phospholipid scramblase 4)
- PLXDC1 (plexin domain containing 1)
- PLXNA1 (plexin A1)
- PODXL (podocalyxin like)
- POLR1HASP (POLR1H antisense, pseudogene)
- POLR2B (RNA polymerase II subunit B)
- PPP1R14B (protein phosphatase 1 regulatory inhibitor subunit 14B)
- PRX (periaxin)
- PSG1 (pregnancy specific beta-1-glycoprotein 1)
- PTK2B (protein tyrosine kinase 2 beta)
- PTMA (prothymosin alpha)
- RAB5C (RAB5C, member RAS oncogene family)
- RASA1 (RAS p21 protein activator 1)
- RNF34 (ring finger protein 34)
- RPA1 (replication protein A1)
- RREB1 (ras responsive element binding protein 1)
- SIKE1 (suppressor of IKBKE 1)
- SLC17A2 (solute carrier family 17 member 2)
- SLC29A1 (solute carrier family 29 member 1 (Augustine blood group))
- SLC30A10 (solute carrier family 30 member 10)
- SLC35A1 (solute carrier family 35 member A1)
- SLC38A7 (solute carrier family 38 member 7)
- SNAPC3 (small nuclear RNA activating complex polypeptide 3)
- SOS2 (SOS Ras/Rho guanine nucleotide exchange factor 2)
- SPINK2 (serine peptidase inhibitor Kazal type 2)
- SPPL2B (signal peptide peptidase like 2B)
- SQLE (squalene epoxidase)
- SRC (SRC proto-oncogene, non-receptor tyrosine kinase)
- SRGN (serglycin)
- SYNRG (synergin gamma)
- TADA3 (transcriptional adaptor 3)
- TRIM13 (tripartite motif containing 13)
- UBAP2L (ubiquitin associated protein 2 like)
- WASHC3 (WASH complex subunit 3)
- ZKSCAN5 (zinc finger with KRAB and SCAN domains 5)
- ZNF10 (zinc finger protein 10)
- ZNF586 (zinc finger protein 586)
- ZNF839 (zinc finger protein 839)
- ZNF84 (zinc finger protein 84)
- ZNF93 (zinc finger protein 93)
- ZNRF4 (zinc and ring finger 4)
- ZP2 (zona pellucida glycoprotein 2)
- ZRSR2 (zinc finger CCCH-type, RNA binding motif and serine/arginine rich 2)
- ZZEF1 (zinc finger ZZ-type and EF-hand domain containing 1)
- ZZZ3 (zinc finger ZZ-type containing 3)

Down-regulated or lower (106):
BNC2 HADHB FZD7 ZNF83 BABAM2 RAB27A GRM1 COL14A1 DDB2 AKR1D1 ABCE1 BGN IL1R1 CEACAM1 CACNA1I GNB1 INPP1 ATP6V0E1 GAS1 CNTNAP1 IDS CAPRIN2 DLK2 CSPG4 BRCA2
COPB2 PAK6 ENPP1 MYDGF KIF14 HDLBP SESN1 DENR DNASE1L1 AP3S2 CDC14B FFAR2 ASAP3 KIRREL1 RAB21 EDA ARHGEF6 BBIP1 CAPN10 EHBP1 ATXN7L1 PPP2R5D BAX GABRA4 HSD17B12
FZR1 CCN2 DHRS2 STAT5B APMAP ERN1 ERC2-IT1 ASF1B CYSLTR2 ARHGAP25 SFN KAZN B3GAT1 CIB2 PNLIPRP1 ABAT ACAT1 LPGAT1 TPGS2 ARID3B CYFIP2 ATP6V0A2 ESRRA HLA-DRA CGREF1
CYP2A7 APOC4 CNDP2 CTNNA1 CLEC4M SCAND1 EIF1AX DSCR4 PUM2 PGM1 IGF2BP2 GOLGA1 HAND2 AGPAT1 CREB1 APOD ATP9A CHKA EDEM2 NCR1 DNAJC4 ASH1L TXNL4B ZNF821 ILRUN
TMEM230 RLBP1 BNIP3L INTS9 GM2A API5
